Set: LJP006 MDAMB231 3H-torin-1-0.12
Species: Homo sapiens
Database: Enrichr library LINCS L1000 Chem Pert
Set type: genes differentially expressed after treatment with a drug or compound
Resource: https://clue.io/

Up-regulated or higher (44):
ADA2 ANXA6 ASPN BEX1 BHLHE40 CBLB CCN2 CCNG2 CDC25B CEBPA CEBPD CREB1 GADD45B GAS6 GGH GNAI1 GOLM1 IFI27 IFI6 IFITM1 IFITM2 IFITM3 KCTD12 KRT1 LAMP5
LDLR MAGED1 MGLL MMP1 MYC NPIPB3 PEG3 PLAGL1 RBFOX2 RBM3 RPL37A SLC7A11 SRPX TFPI TM4SF1 TUBA1A TXNIP UGDH VCAN

Down-regulated or lower (35):
- ACTN1 (actinin alpha 1)
- APOC1 (apolipoprotein C1)
- APOE (apolipoprotein E)
- ARG2 (arginase 2)
- BCL2A1 (BCL2 related protein A1)
- BHLHE41 (basic helix-loop-helix family member e41)
- BTG3 (BTG anti-proliferation factor 3)
- CCDC86 (coiled-coil domain containing 86)
- CDC25A (cell division cycle 25A)
- CHI3L1 (chitinase 3 like 1)
- CLGN (calmegin)
- CRISP3 (cysteine rich secretory protein 3)
- CXADR (CXADR cell adhesion molecule)
- CYP1B1 (cytochrome P450 family 1 subfamily B member 1)
- DTX4 (deltex E3 ubiquitin ligase 4)
- EPCAM (epithelial cell adhesion molecule)
- FAS (Fas cell surface death receptor)
- FJX1 (four-jointed box kinase 1)
- H2BC8 (H2B clustered histone 8)
- HOXA10 (homeobox A10)
- HSPA1A (heat shock protein family A (Hsp70) member 1A)
- IDO1 (indoleamine 2,3-dioxygenase 1)
- MOCOS (molybdenum cofactor sulfurase)
- NELL2 (neural EGFL like 2)
- PDE8B (phosphodiesterase 8B)
- PEX11A (peroxisomal biogenesis factor 11 alpha)
- PPM1H (protein phosphatase, Mg2+/Mn2+ dependent 1H)
- RARRES1 (retinoic acid receptor responder 1)
- S100A9 (S100 calcium binding protein A9)
- SAR1B (secretion associated Ras related GTPase 1B)
- SDC2 (syndecan 2)
- SLC14A1 (solute carrier family 14 member 1 (Kidd blood group))
- SOD2 (superoxide dismutase 2)
- TNC (tenascin C)
- TPD52L1 (TPD52 like 1)
